Novel Targeting Metabolism Glioblastoma GSE107601 1
Homo sapiens, Enrichr library RNAseq Automatic GEO Signatures Human

Study: GSE107601
Set type: genes differentially expressed between conditions of a GEO RNA-seq study

Up-regulated or higher (250):
ABAT AC007325.2 ACSBG1 ACSL6 ADAMTS9 ADCYAP1R1 ADD3 ADGRB1 ADGRB3 ADGRG6 ADGRV1 ALCAM ALDOC AMER2 ANGPTL1 ANKRD36 ANKRD36C APOE AQP4 ARAP2 ARHGEF26 ASIC1 ATP13A4 ATP1A2 BAIAP3
BAZ2B BCAN BRINP2 C1orf21 CACNB4 CAMK1D CASQ1 CCDC14 CCDC144A CCDC80 CECR2 CELF5 CH17-472G23.4 CHGB CICP14 CLSTN2 CLVS2 CNGA3 COL20A1 COL28A1 COL4A5 CPEB2 CPLX2 CPNE5 CSMD1
CSPG5 CST3 CTNND2 CTTNBP2 CYS1 DCX DERL3 DISP3 DLL3 DLX1 DMD DNER DOK5 DPY19L2P2 DSCAM DTX4 EFEMP1 EGLN3 ELFN2 EPAS1 EYA1 FAM107A FAM110B FAM167A FAM184A
FGF1 FRMD6 FRY FUT9 GABBR1 GDAP1L1 GLCCI1 GLYCTK GNAO1 GOLGA8A GOLGA8B GRIA1 GRIA2 GRIA3 HDAC9 HDC HERC2P2 HNMT ID1 IFI44 IFI44L IFIT1 IGFN1 IL18BP INKA2
INSYN1 JADE1 KCNC4 KCND2 KCNIP2 KCNJ10 KCNJ16 KIAA1755 KIF21B KLF7 KLHL3 LAMP5 LGR5 LPAR1 LPL LRP1 LRRC17 LRRC4 LRRC4C LYPD1 MAGI1 MASP1 MAST4 MB21D2 MFNG
MIR9-1HG MMD2 MPPED2 MRAS MYO5C MYT1 NCALD NCAM1 NCAM2 NCAN NDRG2 NKAIN4 NKTR NOPCHAP1 NREP NRSN1 NRXN2 NTM NTRK2 NTRK3 NTSR2 OMG PAK3 PBX1 PCDH15
PCDH17 PDE4DIP PDGFC PDGFRB PEA15 PEG10 PELI1 PER2 PER3 PHGDH PHYHIPL PID1 PIK3R1 PKD1P1 PLD5 PLEKHH2 PLPPR1 PLXNA2 PLXNC1 POU2F1 PPARGC1A PPP1R3C PPP1R9A PRODH PTPRD
RALGPS1 RAMP1 RANBP3L RASL10B RASSF2 RCBTB2 REPS2 REV3L RIMKLB ROBO2 RP11-167N24.3 RP11-274B21.1 RUNDC3A S1PR1 SALL2 SATB1 SCN3A SCN4B SCN8A SCRT2 SDK2 SEMA6B SERTAD4BP SEZ6 SEZ6L
SHD SLC15A2 SLC16A9 SLC1A2 SLC1A3 SLC23A2 SLC25A53 SLC4A4 SLC6A1 SLC6A11 SLC7A11 SLC8A3 SMAD9 SNCAIP SORBS2 SPARCL1 SPTB SRGAP3 ST18 STON2 STUM SYT7 TEX15 TF TFPI
THRB THSD7A TIMP3 TMEM108 TMT1A TNK2 TNR TNS1 TPCN1 TSPAN7 TUB TUBE1 UNC5D UNC79 UNC80 VCAM1 VEPH1 WNT7A WSB1 WWC1 XYLT1 ZCCHC18 ZGRF1 ZMAT1 ZNF519

Down-regulated or lower (250):
C1QTNF6, KCNF1, BAMBI, CLIC1, SNAI2, SERPINB6, ARHGEF3, VMP1, SCG2, ADAM23, MCHR1, PLAT, AGT, OSMR, NDRG1, MC1R, C4A, LONRF1, TNFRSF1A, FGFRL1, BCAT1, ICAM1, TPST1, BCL3, ARID5A,
VGF, FLOT1, CD44, WWTR1, NUMBL, CCDC102B, NLRP1, CRY1, S100A10, TMEM158, SERPINF1, B4GALNT3, JUN, TIMP1, IFI16, TGFB2, EFTUD2, CDC25B, CLIC2, PMP22, PDPN, BACE2, MPC1, VIM, FXYD5,
CD59, PLOD3, DMTN, BST2, CAMK2N1, HOPX, RETREG1, PTP4A3, COL26A1, DUSP4, MAPK4, SNX10, NLRC5, VWA1, ADAMTS15, F3, NOMO2, RPH3A, S100A11, CAPN5, CD9, DPY19L1, CNTNAP1, HAP1, GAS7,
CNIH3, SEPTIN5, ITPKC, PDIA5, VLDLR, PDP1, TNFRSF21, CD63, ZFP36, B2M, RNF19A, TM4SF1, PCDH8, RDH10, IGF2, G6PD, RTN4, PLA2G2A, GPC1, C1RL, FRMD3, AP1S2, KCNE4, EVA1C, LGALS3,
LMNA, BRI3, SMOC2, SLC47A1, NNMT, HLA-DRA, PPP1R15A, SERPINA3, SRPX2, ITGA6, RPE65, MYO5B, FHL2, A2M, SORT1, HSPB8, SEMA4B, NQO1, MANF, SLC35D2, BMP5, LIMK1, JUNB, PTK2B, TRIM69,
GABRQ, MAOB, GNG12, ARPC1B, CSGALNACT1, PLEKHF1, FOS, DACT2, YBX3, ATF3, F12, CIITA, ALDH3A1, SPOCD1, BATF3, HLA-E, SLC4A3, ABCB1, SMS, TUBA1C, ELFN1, TUBB3, MAN1C1, ARL4C, PLCD3,
PLEKHA4, TUBB6, HS3ST3B1, C2CD4A, PMP2, SOCS3, FAM20C, UBASH3B, PODXL, HAS2, TRIM47, STAT3, ELMOD1, CITED1, STX3, TUBA1A, GPRC5B, PROS1, TAGLN2, CTXND1, EMP3, ACSS3, WLS, LDHA, OCIAD2,
NEU1, IFITM3, ALDH3A2, MYH7, HIVEP3, CFI, CLEC18B, PSRC1, UGP2, KIAA0040, NPNT, COL4A2, ACOX2, ANXA2, CSF1, SLC26A2, SBNO2, LIN7A, HLA-C, PLXDC1, IRS2, GFAP, DLK1, FOSL2, COL4A1,
GADD45A, NRN1, CHL1, CHI3L1, SH3BP5, GAP43, TNIP2, CEBPD, CTSA, SPRED3, EFNA1, EML1, IGFBP7, C1R, CHST8, LGALS1, GRN, HEXB, NAMPT, RFTN1, FZD5, KLF6, EMP1, RCAN1, NRP2,
SULF2, FBLN5, CHPF, HLA-B, HPSE, KREMEN1, PDLIM4, NPAS2, LZTS1, COL6A2, TRPM8, DIRAS3, VWA5A, HLA-DPA1, ATP1A1, HSPA5, TAP1, FXYD7, SQSTM1, TNFRSF12A, ALPK2, PLP2, CD74, INSYN2A, IL13RA1
